Set: Genes Down-Regulated By HSP90 Inhibitor In Quadriceps Of Hsf1 KO Mice GSE95602
Species: Mus musculus
Database: Enrichr library HDSigDB Mouse 2021
Study: GSE95602
Set type: gene signatures collected for Huntington's disease research
Resource: https://www.hdinhd.org/

Genes (26):
- Adgrg4 (adhesion G protein-coupled receptor G4)
- Arhgap19 (Rho GTPase activating protein 19)
- C1ql4 (complement component 1, q subcomponent-like 4)
- Capza3 (capping actin protein of muscle Z-line subunit alpha 3)
- Cd5l (CD5 antigen-like)
- Cel (carboxyl ester lipase)
- Chrna1 (cholinergic receptor nicotinic alpha 1 subunit)
- Cndp1 (carnosine dipeptidase 1)
- Ebpl (emopamil binding protein-like)
- Echdc2 (enoyl Coenzyme A hydratase domain containing 2)
- F7 (coagulation factor VII)
- Gpr161 (G protein-coupled receptor 161)
- Il22 (interleukin 22)
- Il36b (interleukin 36B)
- Kiss1 (KiSS-1 metastasis-suppressor)
- Lmntd2 (lamin tail domain containing 2)
- Mical1 (microtubule associated monooxygenase, calponin and LIM domain containing 1)
- Mrpl23 (mitochondrial ribosomal protein L23)
- Mslnl (mesothelin-like)
- Rpl36al (ribosomal protein L36A-like)
- Thnsl2 (threonine synthase-like 2 (bacterial))
- Tmprss11e (transmembrane protease, serine 11e)
- Trim52 (tripartite motif-containing 52)
- Trmt10b (tRNA methyltransferase 10B)
- Trpv6 (transient receptor potential cation channel, subfamily V, member 6)
- Tulp3 (TUB like protein 3)
